Gene set: diethylstilbestrol-3429
Species: Homo sapiens
Database: Harmonizome dataset CMAP Signatures of Differentially Expressed Genes for Small Molecules
Set type: small molecule perturbation
Association: gene-small molecule associations by differential expression of gene following small molecule perturbation
Measurement: gene expression by microarray

Increased expression (100):
ABCC3, ADM, AIRE, AJAP1, APOM, AREG, ASAP1-IT1, ASPH, ATF3, CEMIP, CLGN, COL1A1, CTBP2, CTDSPL, CXADR, CYP3A4, DHRS2, DNAJB4, DNAJB9, EGR3, EML2, EPS8L1, ERCC2, ESRRA, EVA1B,
EZR, FAS, FGD1, GASK1B, GBP2, GLRX, GPATCH2L, HLA-G, HPN, HSD17B14, HSPA6, ICAM1, IL22, IL23A, IL6ST, INHBE, IQSEC2, JAK2, KRT15, LIG3, LZTS3, MAP9, MLLT10, MMP14, MSMB,
MYL10, NAB2, NFKBIB, NMT2, NPY1R, OGFOD3, OR12D2, OVOL2, PAWR, PCDHB13, PDE3B, PGR, PHLDA1, PLAGL1, PMAIP1, PMS2P3, RAB3D, RALGAPA1, RBFOX1, RGS2, RNF39, RPL10L, S100A8, SFXN3, SLC7A11,
SMIM14, SOX13, SOX15, SOX9, SPTBN1, SPTLC2, STK4, SUGP1, SUZ12P1, TCP11L1, TFAP2C, TMPRSS3, TRIM23, TTC38, UTP25, VPS50, VPS9D1, WSB1, XRCC3, YIF1B, ZBTB6, ZER1, ZFAND5, ZNF16, ZNF444

Decreased expression (97):
ALDH1A3, ANAPC2, AP4M1, ARHGEF3, ARL15, B9D2, BFSP1, C3orf52, CCDC9, CDK5RAP2, CDKL3, CENPB, CFD, CHMP6, CHST10, CIC, CLSTN1, CPTP, CRISPLD2, CYP1A1, CYP2R1, DCUN1D2, DGAT1, DOCK1, DRC8,
EHMT1, ELMO3, EPHA4, ERMAP, FAAH, FAM131A, FAN1, FANCC, FBRS, FER, FLT4, FOXRED2, GCHFR, GDPD5, GFPT2, GTF2I, H2BC4, HERC6, HPS6, HSD17B1, ID3, IFT56, IL15RA, IRF6, ITPKB,
KAT2A, KCTD7, KRI1, KRT13, LRP3, LRRC61, LRRC8E, LY6G5C, LYRM9, MAFB, MUL1, NECAB3, NFE2L3, NIPAL2, NR1H2, ODF2, PCBP4, PCDHB3, PDK1, PIGH, PIN1, PRPH, RASA2, RIGI, RPAP1,
RPGR, SCAMP5, SCUBE2, SH2B3, SIRT6, SLC20A2, SLC44A1, SLC9A1, SNX10, SPATA2L, SRD5A3, SUV39H1, TAF15, TLN1, TMSB15A, TTBK2, TUBGCP5, USB1, WDR4, ZNF32, ZNF573, ZNF862
